Gene set: Atazanavir (sulfate)_NCI-H2347
Species: Homo sapiens
Database: Harmonizome dataset Tahoe Therapeutics Tahoe 100M Perturbation Atlas
Description: Atazanavir (sulfate) perturbation in NCI-H2347 cell line (Tahoe Therapeutics)
Set type: drug perturbation
Association: gene-drug perturbation associations by differential expression of gene following drug perturbation
Measurement: gene expression by RNA-seq

Increased expression (100):
- HSP90B1 (heat shock protein 90 beta family member 1)
- FN1 (fibronectin 1)
- HSPA5 (heat shock protein family A (Hsp70) member 5)
- ERO1A (endoplasmic reticulum oxidoreductase 1 alpha)
- NDRG1 (N-myc downstream regulated 1)
- FNDC3B (fibronectin type III domain containing 3B)
- PABPC1 (poly(A) binding protein cytoplasmic 1)
- NAMPT (nicotinamide phosphoribosyltransferase)
- ASPH (aspartate beta-hydroxylase)
- NPEPPS (aminopeptidase puromycin sensitive)
- ELL2 (elongation factor for RNA polymerase II 2)
- MARCHF6 (membrane associated ring-CH-type finger 6)
- PGK1 (phosphoglycerate kinase 1)
- RNF145 (ring finger protein 145)
- TFG (trafficking from ER to golgi regulator)
- ERRFI1 (ERBB receptor feedback inhibitor 1)
- TSC22D2 (TSC22 domain family member 2)
- LAMB3 (laminin subunit beta 3)
- GPRC5A (G protein-coupled receptor class C group 5 member A)
- GOLGA4 (golgin A4)
- KMT2E (lysine methyltransferase 2E (inactive))
- PTMA (prothymosin alpha)
- FAM13A (family with sequence similarity 13 member A)
- RBPJ (recombination signal binding protein for immunoglobulin kappa J region)
- ADAM9 (ADAM metallopeptidase domain 9)
- SLMAP (sarcolemma associated protein)
- PTK2 (protein tyrosine kinase 2)
- UBA6 (ubiquitin like modifier activating enzyme 6)
- SREK1 (splicing regulatory glutamic acid and lysine rich protein 1)
- IGFBP3 (insulin like growth factor binding protein 3)
- HIF1A (hypoxia inducible factor 1 subunit alpha)
- UBC (ubiquitin C)
- RAB1A (RAB1A, member RAS oncogene family)
- LAMC2 (laminin subunit gamma 2)
- CCNL1 (cyclin L1)
- SLC38A1 (solute carrier family 38 member 1)
- ZFAND3 (zinc finger AN1-type containing 3)
- MAL2 (mal, T cell differentiation protein 2)
- ARRDC3 (arrestin domain containing 3)
- FAM3C (FAM3 metabolism regulating signaling molecule C)
- LDHA (lactate dehydrogenase A)
- MAP4K5 (mitogen-activated protein kinase kinase kinase kinase 5)
- MXD1 (MAX dimerization protein 1)
- TOP1 (DNA topoisomerase I)
- DSCAM (DS cell adhesion molecule)
- DHX15 (DEAH-box helicase 15)
- PTPN12 (protein tyrosine phosphatase non-receptor type 12)
- NPM1 (nucleophosmin 1)
- PLOD2 (procollagen-lysine,2-oxoglutarate 5-dioxygenase 2)
- KDM3A (lysine demethylase 3A)
- ITCH (itchy E3 ubiquitin protein ligase)
- ITGB1 (integrin subunit beta 1)
- FHIP1A (FHF complex subunit HOOK interacting protein 1A)
- RAD21 (RAD21 cohesin complex component)
- MYH9 (myosin heavy chain 9)
- WAC (WW domain containing adaptor with coiled-coil)
- COPA (coat protein complex I subunit alpha)
- CDC73 (cell division cycle 73)
- B4GALT5 (beta-1,4-galactosyltransferase 5)
- SETD5 (SET domain containing 5)
- NUP58 (nucleoporin 58)
- GARS1 (glycyl-tRNA synthetase 1)
- PJA2 (praja ring finger ubiquitin ligase 2)
- USP3 (ubiquitin specific peptidase 3)
- MYO6 (myosin VI)
- CTNNB1 (catenin beta 1)
- RBM39 (RNA binding motif protein 39)
- GFPT1 (glutamine--fructose-6-phosphate transaminase 1)
- PARD3 (par-3 family cell polarity regulator)
- GPBP1 (GC-rich promoter binding protein 1)
- RLF (RLF zinc finger)
- P4HA1 (prolyl 4-hydroxylase subunit alpha 1)
- KDM6A (lysine demethylase 6A)
- FXR1 (FMR1 autosomal homolog 1)
- ARID4B (AT-rich interaction domain 4B)
- YTHDC1 (YTH N6-methyladenosine RNA binding protein C1)
- ZNF292 (zinc finger protein 292)
- ATP1B1 (ATPase Na+/K+ transporting subunit beta 1)
- NRIP1 (nuclear receptor interacting protein 1)
- BNIP3L (BCL2 interacting protein 3 like)
- UBE2D3 (ubiquitin conjugating enzyme E2 D3)
- TRA2A (transformer 2 alpha homolog)
- NFKBIZ (NFKB inhibitor zeta)
- PPP2R2A (protein phosphatase 2 regulatory subunit Balpha)
- CANX (calnexin)
- CALR (calreticulin)
- SPAG9 (sperm associated antigen 9)
- ATP13A3 (ATPase 13A3)
- SEC23A (SEC23 homolog A, COPII component)
- RTN4 (reticulon 4)
- MSMO1 (methylsterol monooxygenase 1)
- PRRC2C (proline rich coiled-coil 2C)
- CTNND1 (catenin delta 1)
- ANXA1 (annexin A1)
- RAD23B (RAD23 nucleotide excision repair protein B)
- RAB6A (RAB6A, member RAS oncogene family)
- HNRNPA1 (heterogeneous nuclear ribonucleoprotein A1)
- FAM162A (family with sequence similarity 162 member A)
- EEF1A1 (eukaryotic translation elongation factor 1 alpha 1)
- BHLHE40 (basic helix-loop-helix family member e40)

Decreased expression (100):
- FTL (ferritin light chain)
- HSP90AA1 (heat shock protein 90 alpha family class A member 1)
- SAMD4A (sterile alpha motif domain containing 4A)
- ZSWIM6 (zinc finger SWIM-type containing 6)
- TMSB10 (thymosin beta 10)
- LPP (LIM domain containing preferred translocation partner in lipoma)
- POTEF (POTE ankyrin domain family member F)
- KRT7 (keratin 7)
- EXT1 (exostosin glycosyltransferase 1)
- IFI27 (interferon alpha inducible protein 27)
- GAPDH (glyceraldehyde-3-phosphate dehydrogenase)
- EFNA5 (ephrin A5)
- PARP14 (poly(ADP-ribose) polymerase family member 14)
- RNF213 (ring finger protein 213)
- MX2 (MX dynamin like GTPase 2)
- ITGA2 (integrin subunit alpha 2)
- NAV2 (neuron navigator 2)
- LIMCH1 (LIM and calponin homology domains 1)
- ZBTB20 (zinc finger and BTB domain containing 20)
- ISG15 (ISG15 ubiquitin like modifier)
- ARHGAP20 (Rho GTPase activating protein 20)
- DDX60L (DExD/H-box 60 like)
- CCND1 (cyclin D1)
- PGBD5 (piggyBac transposable element derived 5)
- RPL8 (ribosomal protein L8)
- IFI16 (interferon gamma inducible protein 16)
- VCL (vinculin)
- RIGI (RNA sensor RIG-I)
- ATXN1 (ataxin 1)
- DDX60 (DExD/H-box helicase 60)
- TPT1 (tumor protein, translationally-controlled 1)
- RPS8 (ribosomal protein S8)
- RPS29 (ribosomal protein S29)
- STAT1 (signal transducer and activator of transcription 1)
- MAP3K13 (mitogen-activated protein kinase kinase kinase 13)
- MX1 (MX dynamin like GTPase 1)
- INTS6 (integrator complex subunit 6)
- ETV6 (ETS variant transcription factor 6)
- RPS19 (ribosomal protein S19)
- MAML2 (mastermind like transcriptional coactivator 2)
- ARHGEF3 (Rho guanine nucleotide exchange factor 3)
- RPLP1 (ribosomal protein lateral stalk subunit P1)
- IFITM3 (interferon induced transmembrane protein 3)
- RAD51B (RAD51 paralog B)
- TBCA (tubulin folding cofactor A)
- RPL19 (ribosomal protein L19)
- ENO1 (enolase 1)
- LMNA (lamin A/C)
- GOLGB1 (golgin B1)
- RPL35 (ribosomal protein L35)
- TEAD1 (TEA domain transcription factor 1)
- FBXO32 (F-box protein 32)
- KRT18 (keratin 18)
- NUFIP2 (nuclear FMR1 interacting protein 2)
- FNIP1 (folliculin interacting protein 1)
- S100A10 (S100 calcium binding protein A10)
- RBM47 (RNA binding motif protein 47)
- SON (SON DNA and RNA binding protein)
- RPL28 (ribosomal protein L28)
- RPLP2 (ribosomal protein lateral stalk subunit P2)
- HSPB1 (heat shock protein family B (small) member 1)
- PDLIM5 (PDZ and LIM domain 5)
- SVIL (supervillin)
- PALLD (palladin, cytoskeletal associated protein)
- NSMCE2 (NSE2 SUMO ligase component of SMC5/6 complex)
- EGR1 (early growth response 1)
- S100A9 (S100 calcium binding protein A9)
- EEF1D (eukaryotic translation elongation factor 1 delta)
- LAP3 (leucine aminopeptidase 3)
- KRT19 (keratin 19)
- LRMDA (leucine rich melanocyte differentiation associated)
- RPL37A (ribosomal protein L37a)
- IFI6 (interferon alpha inducible protein 6)
- RPS3 (ribosomal protein S3)
- RPL35A (ribosomal protein L35a)
- ZBTB38 (zinc finger and BTB domain containing 38)
- KCNQ5 (potassium voltage-gated channel subfamily Q member 5)
- INPP4B (inositol polyphosphate-4-phosphatase type II B)
- NABP1 (nucleic acid binding protein 1)
- IFIT3 (interferon induced protein with tetratricopeptide repeats 3)
- FHIT (fragile histidine triad diadenosine triphosphatase)
- EIF2AK2 (eukaryotic translation initiation factor 2 alpha kinase 2)
- POLR2A (RNA polymerase II subunit A)
- RPL36 (ribosomal protein L36)
- PLSCR1 (phospholipid scramblase 1)
- PTPRK (protein tyrosine phosphatase receptor type K)
- IFIH1 (interferon induced with helicase C domain 1)
- EXOC4 (exocyst complex component 4)
- BAZ1A (bromodomain adjacent to zinc finger domain 1A)
- RPS17 (ribosomal protein S17)
- RPL31 (ribosomal protein L31)
- LY6E (lymphocyte antigen 6 family member E)
- CHD4 (chromodomain helicase DNA binding protein 4)
- RPS5 (ribosomal protein S5)
- CALM1 (calmodulin 1)
- FBXW7 (F-box and WD repeat domain containing 7)
- MGLL (monoglyceride lipase)
- RAI14 (retinoic acid induced 14)
- ANKIB1 (ankyrin repeat and IBR domain containing 1)
- NF1 (neurofibromin 1)
